Gene set: Leflunomide-30 mg/kg in Corn Oil-Rat-Spleen-3d
Species: Rattus norvegicus
Database: Enrichr library DrugMatrix
Set type: genes differentially expressed in rat or human cells and tissues after a compound
Resource: https://ntp.niehs.nih.gov/drugmatrix/

Up-regulated or higher (276):
Abcc1, Acta2, Adamtsl2, Adgre5, Adora3, Adsl, Akap17a, Akap8, Akap8l, Akt1, Aldh3a2, Ap2m1, Arf4, Arhgap27, Arhgap45, Arhgdib, Arhgef18, Arl8b, Arpc1b, Atp2b1, Atp5f1a, Atp5f1c, Baat, Bach1, Banf1,
Bcap31, Bri3, Bst1, Btf3, C17h6orf62-ps1, C1h9orf40, Capn15, Cavin1, Cblb, Ccdc47, Ccnt2, Cd53, Cd74, Cdh1, Cdk11bl1, Cdk19, Cdv3l1, Cert1, Cfl1, Chd3, Chst10, Cic, Clec4a3, Clic2, Clic5,
Clta, Clu, Cotl1, Cr1l, Csrp1, Ctsh, Cxxc5, Ddx21, Ddx6, Diaph1, Dnase1l3, Dusp2, Dyrk2, Ece1, Eef1b2, Eef1g, Eef2, Enc1, Etnk1, Ets1, Ewsr1, Fam120a, Fam98c, Fcmr, Fermt3,
Fkbp5, Fmnl1, Fnbp1, Fth1, Gabarap, Ghdc, Glb1, Glod5, Glul, Gmfg, Gsta2, Hand1, Hdac7, HIAT1, Hmga2, Hmgb1, Hmox1, Hnrnpk, Hnrnpm, Hrg, Ibsp, Id2, Id3, Ifngr1, Il16,
Il2rg, Inhbe, Irf2bpl, Itgb2, Jak3, Jmjd1c, Katnbl1, Kcna2, Kmt2b, Lamp1, Lamtor2, Laptm5, Lck, Lcp1, Limd2, LOC120101643, LOC286991, LOC641523, Lrg1, Lrp1, Lsm14a, Lsp1, Ltbp4, Lyz2, Mag,
Map2k1, Mast3, Mau2, Med1, Mfge8, Mgat3, Mgp, Mllt6, Mmp2, Morc3, Mrfap1, Mrps5, Msl2, Mxd4, Mycbp2, Myh9, Myo9b, Nap1l1, Ndufb8, Nisch, Nlgn2, Nop53, Npc2, Nptxr, Nrep,
Ogt, Os9, Pabir1, Pan3, Park7, Pcbp1, Pecr, Pik3cd, Pklr, Plac8, Plcg1, Pnpla2, Popdc2, Ppfibp1, Ppp1ca, Ppp1r18, Ppp3r1, Prex1, Prpf38b, Prr13, Psme2, Ptcd3, Ptpn11, Ptpn18, Ptpn6,
Ptprc, Pts, Qki, Rab24, Rab3ip, Rab5if, Rapgef5, Rassf5, Rbbp7, Rbm39, Rere, Rfc1, Rilpl2, Rnaset2, Rnps1, Rpl10, Rpl23, Rpl29, Rpl32, Rpl35a, Rpl6, Rps11, Rps15, Rps20, Rps3a,
Rps5, Rps6, Rps7-ps20, Rps8, Rrbp1, Rreb1, RT1-DMa, RT1-DMb, Runx1, Secisbp2l, Selenow, Septin1, Septin9, Sert1, Sh2b2, Sh3bgrl3, Shisa5, Slc40a1, Slpi, Smap2, Snrnp200, Snrpel1, Snw1, Snx2, Snx5,
Son, Sptbn1, Srsf11, Stard7, Stat3, Stk10, Stk38, Sypl1, Syvn1, Tacr1, Tagln, Tagln2, Tcf4, Tcf7, Tgoln2, Thada, Timp2, Tln1, Tnrc6a, Tns1, Tpm4, Trim28, Trim5, Trrap, Tsc22d3,
Tsc22d4, Txnip, Ubl3, Uhrf2, Uqcrh, Vcam1, Vdac3, Vegfa, Vmp1, Vps51, Vps72, Vrk3, Wbp1l, Wdr83os, Wipf1, Wsb2, Ybx1, Ythdf3, Zc3h15-ps3, Zdhhc20, Zfp219, Zfp36, Zfp36l1, Zfp36l2, Zfp638,
Zfx

Down-regulated or lower (324):
Abcb10, Abtb1, Actl6a, Aif1, Akr1b1, Alad, Alas2, Alox15, Ankmy2, Anp32e, Anxa1, Apeh, Apoe, Arf5, Arhgap11a, Arl4a, Asns, Atad2, Atosb, Atp1b1, Atp5mc2, Atp5mc3, Atp5pb, Atp5po, Aurkb,
Babam2, Bcas2, Bckdk, Bcl2l13, Bnip3l, Bola3, Bpgm, C18h18orf32, C1qa, C1qbp, C1qc, Ca2, Calm2, Calm3, Carhsp1, Cbx5, Ccna2, Cd36, Cd48, Cd63, Cdc25b, Cdc42, Cdc45, Cdca8, Cdk1,
Cdkn2c, Cdr2, Cenpt, Ciapin1, Cisd1, Ckap5, Cks2, Clns1a, Cmpk2, Comt, Cops9, Cpeb4, Creg1, Creld2, Cstb, Ctbp1, Ctss, Cyb5a, Cycs, Dctpp1, Dek, Dhrs1, Dhrs11, Dlgap5, Dnajc24,
Dnajc9, Dohh, Dpm2, Dut, Dynll1, Eef1e1, Eif2s1, Eif2s2, Eif2s3, Eif4e2, Eln, Emb, Emc10, Erp29, Fam111a, Fam117a, Fam174a, Fam89b, Fam98a, Fancd2, Fbxo7, Fcgr1a, Fcgrt, Fcna, Fech,
Fen1, Fn3k, Furin, Gadd45a, Gadd45gip1, Gata1, Gclm, Gda, Ggh, Gins1, Gpcpd1, Gstp1, Gtf2b, Gusb, Gypc, Haus4, Hbs1l, Hdac1, Hemgn, Hipk1, Hk1, Hmbs, Hmgb2, Hprt1, Hspa8,
Hspe1, Idh3g, Ifit1, Ifrd2, Incenp, Irf7, Isca1, Jchain, Kansl1l, Kansl2, Kat2b, Kcnn4, Kel, Kgd4, Khk, Kifc1, Pnp, Kmt5a, Kntc1, Lamtor1, Larp7, Ldha, Ldhal1, Lgals3bp, Lig1,
LOC100912041, LOC120102456, LOC366772, Lrba, Manf, Marchf6, Mcm4, Mdc1, Micos10, Minpp1, Mki67, Mkrn1, Mmp14, Mob2, Mpc1, Mpp1, Mpst, Mrpl14, Mrpl17, Mrpl28, Mrps7, Mtarc2, Mxd3, Mybl2, Nap1l4,
Ncapd2, Ndufa5, Ndufb11, Ndufs7, Nedd4l, Nedd8, Nfe2, Nudt21, Nup210, Nup35, Nxt1, Parl, Pck2, Pcna, Pdcd6ip, Pdia4, Pfdn1, Pfdn5, Pgam1, Pgap6, Phospho1, Pip5k1b, Pola2, Pole4, Polr2g,
Pop7, Ppa1, Ppp1cb, Ppp1cc, Ppp1r9b, Prc1, Prdx1, Prdx2, Prdx4, Prf1, Prkag1, Prph, Prps1, Psma6, Psmb10, Psmb3, Psmb7, Psmc2, Psmc5, Psmd11, Psmd5, Psmd6, Psme1, Ptpa, Ptpro,
Pttg1ip, Racgap1, Rack1, Rb1, Rec114, Rexo2, Rfc3, RGD1561181, RGD1563521, RGD1564906, RGD1565157, Rheb, Rhoc, Rhog, Rmnd5a, Rnf10, Rnf114, Rnf139, Rnf19a, Rnh1, Rpl10a, Rps10, Rps17, Rps19, Rraga,
Rrm1, Rsad2, S100a4, S100a9, Samd9, Sar1b, Sdf2l1, Sdhb, Sec11a, Selenbp1, Selenof, Septin5, Serp1, Skap2, Slc16a1, Slc3a2, Slc48a1, Slc7a7, Smox, Snx3, Sod1, Spc24, Spc25, Spcs3, Srd5a3,
Ssr2, Stmn1, Stmp1, Stradb, Sub1, Swi5, Tcf19, Tcp1, Tfrc, Timm23, Tmcc2, Tmem14c, Tmem223, Tmem256, Tmem50a, Tmem97, Tmpo, Top1, Tpd52l2, Trak2, Trir, Tspan8, Tuba1b, Tubb4b, Tubb5,
Txn1, Tyms, Tyrobp, Ube2b, Ube2l6, Ube2r2, Ucp2, Unc119, Uqcc2, Urah, Urod, Usp18, Usp5, Vps29, Wbp2, Wdr45, Xpo7, Ybx3, Yipf5, Ypel3, Ypel4, Yrdc, Zfyve21, Zmat2
